Organism: Rattus norvegicus
Source: Enrichr library DrugMatrix
Set type: genes differentially expressed in rat or human cells and tissues after a compound
Resource: https://ntp.niehs.nih.gov/drugmatrix/

Up-regulated or higher (321):
Abcb6, Abcc2, Abcc3, Acaa1b, Acaa2, Acox1, Acsl4, Acy1, Adh1c, Adss2, Afg3l2, Akr1a1, Akr1d1, Akr7a3, Alas1, Anapc5, Aox1, Ap2m1, Apoc1, Arhgap11a, Atp5f1c, Atp5f1d, Atp5mc1, Atp5mc2, Atp5po,
Atp6ap2, Aurkb, Bkgd, Bpnt1, Btf3, Bud23, C1qbp, Calm2, Calm3, Cand1, Cavin3, Cbx5, Ccna2, Cct2, Cdca8, Cdk1, Cdkn2c, Cdv3l1, Cenpt, Ces1c, Cfl1, Chpt1, Cks2, Cldn3, Cltc,
Coq3, Cox5a, Creg1, Cyb5a, Cycs, Cyp2c6, Cyp3a23-3a1, Cyp51, Dars1, Dazap1, Dctpp1, Ddc, Ddit4l, Dek, Dhdds, Diaph1, Dlat, Dnajc9, Dram2, Dstn, Dus1l, Eef1g, Eef2, Eif2s1, Eif2s2,
Eif4a1, Eif4ebp1, Enpp3, Ephx1, Esd, Exosc4, Fabp2, Fam162a, Fancd2, Fkbp1a, Ftcd, Fth1, Gadd45a, Gamt, Gars1, Gc, Gch1, Gclc, Gclm, Gda, Gins1, Glrx3, Grhpr, Grpel1, Gspt1,
Gsr, Gsta2, Gstm1, Gsta3, Gstp1, Gstt3, H2ax, Hadhb, Haus4, Haus7, Herpud1, Hikeshi, Hmgb2, Hmgcr, Hmgn1, Hmgn3, Hmmr, Hnrnpa1, Hnrnpk, Hnrnpm, Hprt1, Hspa8, Hspb8, Hspe1, Hypk, Immt,
Insig2, Ipo4, Ipo7, Itpa, Katnbl1, Kcna2, Kdelr2, Kifc1, L3mbtl2, Ldha, Ldhal1, Lgals8, Lig1, LOC120102456, LOC685548, Lrpprc, Lsm5, Macroh2a1, Mag, Mal2, Mbd3, Mcrip2, Mdh2, Me1, Mgmt,
Mif, Mki67, Mogs, Mpst, Mrfap1, Mrpl17, Mrpl18, Mrps12, Mrps30, Mrps5, Mrps7, Mrto4, Myh9, Ncln, Ndufb10, Ndufb7, Ndufs2, Ndufv2, Nedd4, Nedd8, Nifk, Ninj1, Nipsnap3a, Nme1, Nme2,
Nomo1, Nop58, Npepl1, Npm1, Nqo1, Nr1h3, Nsun2, Nudc, Nudt7, Nxt1, Oas1k, Ola1, Osgin1, P4hb, Pabir1, Paics, Pcbp1, Pdcd6ip, Pdia3, Pgam1, Pgk1, Pgrmc1, Phb2, Pitrm1, Plpp2,
Pnpt1, Pon1, Pon2, Ppa1, Ppp2cb, Prc1, Prdx1, Prelid1, Prps1, Psat1, Psma4, Psmb3, Psmb4, Psmb7, Psmb9, Psmd2, Psme1, Psme2, Psme4, Ptcd3, Ptgr1, Pts, Rack1, Rad23b, Ran,
Rbbp7, Rbis, Reep6, Retsat, Rexo2, Rfc3, RGD1561181, RGD1563521, RGD1564906, Rheb, Rpl10, Rpl10a, Rpl12, Rpl29, Rpl35a, Rpl39, Rpl6, Rps10, Rps11, Rps15, Rps17, Rps19, Rps3a, Rps5, Rps6,
Rps7-ps20, Rps8, Rpsa, Rrm1, Sdhd, Selenbp1, Selenow, Shmt2, Slc10a1, Slc22a1, Slc22a18, Slc25a10, Slc25a3, Slc35e3, Slc38a3, Slc39a4, Slc3a2, Slc40a1, Slc48a1, Snrpb, Snrpel1, Snw1, Sod1, Sod2, Spc24,
Spp2, Srm, Srxn1, Stard10, Stard7, Stbd1, Stmn1, Stradb, Suclg1, Taldo1, Tcp1, Tfam, Tfrc, Timm13, Timm21, Timm23, Timm8a1, Tmed2, Tmed7, Tmed9, Tmem14c, Tmem205, Tmem97, Tmpo, Tpt1,
Tsku, Tuba1b, Tubb4b, Tubb5, Txn1, Ubqln1, Ugdh, Ugp2, UGT1A6, Ugt2b15, Uqcrc2, Usp14, Vdac3, Wdr18, Wdr83os, Xpo1, Yars1, Ybx1, Ybx3, Ywhah

Down-regulated or lower (279):
Mrpl28, Rab38, Asgr2, Inmt, Uox, Hsbp1, Hao2, Abat, Fads2, Srd5a1, Tmbim6, Depp1, Dpyd, C4bpb, Ccl6, Kmo, Cd74, Fabp7, Tsc22d1, Usp3, Nr1h4, Amacr, Cib1, Prodh1, Stac3,
Hacl1, Pxmp2, Vkorc1, Rab29, Abcb11, RT1-Da, Scp2, Pkdcc, Lias, Alcam, Jagn1, RGD1565157, Fmo5, Rida, Pemt, Dnase1l3, Use1, Abca8a, Rnls, Azgp1, Rpl23, Pmvk, Prkd3, Rab11a, Tm4sf4,
Khk, Uso1, A2m, Acat1, Sult2a1, Sdhb, Lhpp, Babam2, F10, Eci3, Plac8, Nlgn2, Ostf1, Ndufa5, Tat, Serpina3c, Zfand6, Yrdc, Sec22b, Serpina3n, C1qb, Mtarc1, Zfp36l1, Nme3, Dpys,
Pccb, Cox14, Rbp1, Pc, Tmem176a, Prph, Uxt, Lipc, Aif1, St3gal6, Nupr1, Itih3, Dhrs1, C1qa, Cp, C3, Lmbrd1, Ppp1r3c, Pck1, Ca3, Rdh11, Fgb, Comt, Cyp2c11, Fmo1,
Hp, HSD3B, Cdc50a, Pttg1ip, Chmp5, Ankrd13c, Anapc11, Tgoln2, Acad8, Cela1, Glod5, Cnppd1, Popdc2, C4bpa, Gls2, Ctsf, Sar1b, Cyp3a18, Cxcl12, Alas2, Cyp2e1, C9, Cyp7a1, Msrb1, Dhtkd1,
Tyrobp, Rab17, Cd14, Oaf, Lcat, Crot, Rps20, Acadvl, Nrep, Ang, Stap2, Fmc1, Ndufb11, Mvd, Nit2, Rnaset2, Ndufb5, Agxt2, Sec23b, Ahcy, Prdx4, Cth, Avpr1a, Sparc, Apoa2,
Apoe, Mat1a, Abcc6, Sdc2, Sds, Slco2b1, Plg, Pah, Ndufb8, Cyp2a2, Hadh, Crem, Yipf1, Fahd2a, Wfdc2, Acadl, Msmo1, Pex5, Serping1, Mbl1, Kynu, Upb1, Lrp1, RGD1309362, Selenop,
C18h18orf32, Slc19a2, Pklr, Sc5d, Atp5f1a, Map2k5, Nrbp2, Tbca, Glul, Alb, C1qc, Selenof, Smim14, Bckdhb, Txnip, Phpt1, Klkb1, Eef1b2, Mcee, Rarres2, Cyp1a2, Itih4, Gnmt, Acadm, Cfi,
Pdia5, Acss2, Slc22a7, Apcs, Ctla2a, Cdo1, Fabp1, Cpb2, Reln, Hrg, Mgst1, SULT1C1, LOC679725, Isca2, Serpina11, Naxe, Slc25a25, Orm1, Apoa5, Fasn, Washc3, Acsl1, Dcxr, Sec11a, Hdip1,
Mtch2, Echdc2, Baat, Carhsp1, Cdh1, Ehhadh, Cul3, Cox7b, Gusb, Adtrp, Sult1e1, Stat2, Tnfrsf9, Tst, Naxd, Gckr, Atp5mc3, Lamp2, Wdr11, Stt3b, Pfkfb1, Clp1, Prodh2, Rcl1, Dpagt1,
Serpina3m, Tram1, Sult1a1, Fcna, Ccdc126, Slc37a4, Plpp3, G6pc1, Otc, Acly, G0s2, Mpc1, Cops9, Gmppa, Fetub, Hexa, Egfr, Cd302, Tspan12, Gk, Ctsh, Gbe1, Rnase4, Decr1, Tmem256,
Serpind1, Cyp2c22, Ei24, Mgat4b

Set: Artemisinin-2000 mg/kg in CMC-Rat-Liver-1d
